Organism: Homo sapiens
Source: BioGRID ORCS
Library: Toronto Knockout version 3 (TKOv3) (CRISPRn, knockout, Cas9)
Format: Pool, negative selection
Genes scored: 18053
Analysis: BAGEL
Study: Feng X (2022), PMID 35559673

Hits (2166):
RPL14, SSU72, HNRNPK, RPS11, HSPA9, UTP4, SUPT6H, NUP93, PSMB7, BUB3, INTS11, GPN3, LSM2, CCT6A, IBA57, PSMC6, EIF3A, EIF3F, NUP50, POLR1B, RRM1, CCT3, RPL11, ELP5, FTSJ3,
SS18L2, WDR82, CDCA8, RBM25, SF3B4, RAN, TXNL4A, PRPF38A, LRR1, PSMB4, POLR2C, POLR2L, ELOB, CPSF4, ALYREF, RPL10A, RANGAP1, RACK1, SRSF1, PES1, TACC3, EIF3D, COPA, PLK1, EIF4A1,
GRPEL1, CIAO2B, CDCA5, TRAIP, RPL8, POLR3H, DHX15, PSMA4, TPT1, THOC3, RCL1, ENO1, DDX51, ATP2A2, PSMB2, CDC123, ACTR2, ALG2, KPNB1, MED14, NOB1, DDX11, ZNF407, ELL, POP5,
CENATAC, STRAP, SF3B3, QRSL1, PPP1R8, NXT1, PSMD11, WDR77, OGT, PRPF38B, RPS3, CDIPT, TSR1, CHAF1A, NAA25, ATP5F1B, PDAP1, NGDN, MRPL57, RNGTT, TCP1, PSMA2, HEATR1, NUP62, RPL38,
NAA38, TUBB, PSMB5, THOC7, NOP16, ESPL1, DBR1, DUT, XPO1, WDR33, PSMG3, NUP133, MED26, RABGGTB, CCT2, NUDC, CENPC, PSMA3, KTI12, MAD2L2, RPL27A, PRPF8, LONP1, DDX3X, DDX46,
IGF1R, RPS2, MED30, SMU1, UTP6, TAF13, HSPA5, CACTIN, PRPF40A, MTG2, EIF5B, RARS2, TBCB, DHPS, ILF2, NCBP2, RACGAP1, MPHOSPH10, EIF2B1, NOC4L, WBP11, PCNA, HINFP, SLC35B1, HAUS3,
RNMT, SDAD1, POLR2D, PSMD2, HNRNPU, PSMA6, POLG2, GPN1, SBDS, MED18, SYMPK, UQCRFS1, EIF3M, CKAP5, PPP1R12A, TIMELESS, DKC1, PSMC5, INTS9, MRPS11, CCT5, ACTR3, NHP2, EIF2S1, TIMM44,
NUP153, MTOR, SNRPD2, SLC7A6OS, AARS1, RPL23, TMCO6, MED24, ZNF207, MARS2, SDE2, NOL6, SRP14, DYNC1I2, RRP9, GEMIN8, TSFM, PSMC1, RPL18A, CTCF, VPS29, MASTL, POLE2, SAMM50, HEMK2,
CDK7, AFG2B, AFG2A, GNL3, PSMA5, ALG1, EXOSC4, NUP43, PARS2, GLRX5, TFB2M, WDR43, THAP1, ATP6V1A, VMP1, NVL, ISG20L2, SKA2, TLK2, ELP4, RBM17, UTP23, IMP4, ANAPC4, SART3,
CSTF1, KRR1, CPSF1, MRPL45, OTUD5, ELP6, TWNK, BUD31, KATNB1, WEE1, TRAPPC1, RPL18, CTDNEP1, EXOSC7, PELP1, CDC37, RAD21, CHORDC1, CENPM, TRIM37, PSMD4, TUBGCP4, ETF1, DRD5, WDR18,
SNUPN, DIS3, ACTR10, TRIT1, TBCA, FARS2, CPOX, VARS2, RMP24, SPOUT1, PHB2, PSMD12, VARS1, CFAP298, NOP58, TSEN54, DHX9, EIF3G, URB1, EIF2B5, NDC1, NXF1, RPL3, POLR3B, DRAP1,
NCAPD2, UTP20, SF3B1, NUP85, MRPL41, TTC27, SNRNP200, CSNK2B, MRPL44, KNTC1, LSG1, KIF2A, PSMA7, PRMT5, PFN1, CCNA2, FXN, EIF6, EIF3I, CFAP410, RPL35, POLRMT, NLE1, ATP5F1D, OIP5,
EIF4A3, MRPL38, TRAPPC11, ERH, RRN3, CDT1, SNRPA1, MRPL28, IPO13, RPS14, UBE2I, MOCS3, ZNHIT2, YTHDC1, RPL30, ACTL6A, ACTR1A, MRPS34, SAE1, CCT4, CDC45, LTO1, NDOR1, TPI1, CDK9,
ARPC4, TARDBP, TEFM, UBA3, NUP88, RTCB, EIF3B, PCBP1, GPS1, PSMC3, GPN2, WDR1, CCNK, GUK1, SNW1, DDX39B, TEX10, NAA50, DDX23, PSMB1, DCTN5, GINS2, PDCD11, CDK1, RBBP4,
GTPBP8, TONSL, RPS5, C1QBP, DTL, SF3B5, ATXN7L3, WDR12, DAD1, EEF1G, UBE2M, EIF3E, VPS35, CIAO3, CDC6, DAP3, GMPPB, EIF1AX, DHDDS, SUPV3L1, GTF2A2, EXOSC5, PSMD7, RAD51, METTL3,
TDG, MRPS18C, MED17, LIAS, NELFB, UBR5, RPA2, UTP15, MST1, RUVBL1, EXOSC2, NAA20, DDX49, NDC80, CHERP, NOP9, DDX55, MRPL13, DHX33, NSMCE3, TUBG1, MRPL35, RPL4, LSM3, LSM7,
CINP, CTC1, RRM2, NSF, CCNC, POLR3K, TPR, QARS1, NUP205, NEDD1, NUP98, GET1, PTPN23, SARS1, COA7, IRS2, ZNHIT3, GRB2, TINF2, GTF2A1, TADA2A, POLR3C, MRPL53, NAE1, MTPAP,
RBBP5, MED25, NARS1, MED12, ZBTB11, DDB1, TIMM10, RPS13, ECD, TRAPPC8, CDK12, RPL27, NUP188, GET3, SMC3, PRPF3, POLR1A, RIC8A, PTPA, FARSB, RPSA, ADSL, RPA3, KIF23, PDRG1,
PSMB3, CCT8, CFL1, TBP, PMPCA, FCGR1A, TOMM22, PGD, KIF18A, NOP2, THOC2, CNOT3, NDUFA13, SUPT16H, MRPS12, INTS15, TEDC1, AQR, CENPN, RPL13, WDR24, EXOSC3, COPS5, COX5A, DDX59,
CSE1L, DDX21, GADD45B, DHX37, RPL36, POLE, RPS9, RPTOR, NUS1, SETD1B, ORC6, FBL, MCM2, NAA10, BANF1, LARS2, AURKAIP1, DDX56, CLNS1A, DNTTIP2, ARF4, TOP3A, UTP3, DYNLRB1, RPP30,
DMAP1, INTS8, RRP7A, NUP58, LSM6, RHOA, TIMM22, RMP64, CUL1, ELP3, ARMC7, MRPL24, KDM2A, BANP, TRAPPC4, KARS1, MOB4, EIF4G1, RAD51D, ILF3, NOL9, NOL11, SNRPD1, HGS, MRPL15,
RAE1, HSPA14, MED13L, MLST8, SRSF3, PABPN1, ABT1, PNPT1, COPB1, KAT8, DHX8, COX5B, TUT1, NDUFA11, SF3A2, UBA2, CUL2, SHQ1, TSR2, TICRR, HAUS4, GPI, DPAGT1, RPP21, RPS23,
NDUFAF3, SEC61A1, KPNA6, SNAPC4, MYC, PRUNE1, CLASRP, RPS15A, SYS1, BYSL, NUP214, NUF2, PUF60, INTS10, PAFAH1B1, POLD3, ROMO1, RBM39, TUFM, CDCA3, SETDB1, ABCE1, ZSWIM8, COPE, YEATS4,
NAA30, MRM2, ZFX, CDC7, CCT7, COPB2, ERCC2, WDR74, DOLK, SACM1L, CENPK, ZBTB17, PPP2R1A, UBA52, LCN15, DPY30, URM1, SPEN, LARS1, UPF2, RPL34, SMC4, ATP5PO, POLR2B, FBXO5,
POP7, GNL2, KPNA2, SHOC2, JUN, CTNNBL1, IPO7, CASC3, GADD45GIP1, CENPW, TFAM, ZFC3H1, HIRA, POLR2H, VPS72, MIPEP, NOP14, CNPY2, PSMD3, ALDOA, REXO1, PLRG1, ANKLE2, KAT2A, PPP4C,
MRPS16, CHCHD4, PI4KB, DARS2, MIS18BP1, NSUN4, RPL7, AURKB, PRP4K, VPS28, EIF4E, WDR25, PMPCB, MRPL17, GINS3, RAD9A, CEBPZ, EXOSC9, COASY, HAUS5, SMNDC1, RFT1, CWC22, ATL2, MRPS18B,
SF3A3, METTL16, EEF2, SKA3, PRPF4, MECR, DSCC1, TTI2, CDC73, DNLZ, TUBGCP3, CDC5L, PSMD1, WDR5, CPSF2, PLK4, GTF3C5, DDX24, NOL10, ASH2L, CHCHD1, SRSF11, TBCE, TRAPPC3, PPP1R11,
CUL3, SAP30BP, POLR1C, RPF2, KANSL1, MTREX, SSRP1, NFYC, MRPL37, METTL1, TOP2A, LCN10, NDUFB7, GTPBP10, POLR2I, NDUFS2, TIMM50, RPP14, DSN1, GEMIN5, PHAX, SAP18, LUC7L3, ATP6V1D, GFER,
RFC2, OXA1L, DNM1L, CARM1, IMP3, RFC3, RPS25, UBTF, PXN, DDX54, AAMP, HYOU1, TRMT1, MCM3AP, KANSL3, KIF20A, TAF5, DIABLO, NOP56, CCNH, SEC63, ELP2, MRPL12, VGLL3, MRPS23,
SMG7, RUVBL2, GATB, COX7C, RPL28, MRPL10, CDC27, SNRNP70, RBX1, ARCN1, BCS1L, THG1L, SPDL1, BRPF1, THOC5, PLEKHG2, CHTF8, PTK2, MALSU1, ILK, THOC1, NSMCE1, CDC20, NCAPH, BRF1,
AFG3L2, TRMT61A, FARSA, TAF6, RIOK2, KIF11, PMF1, SEC16A, HAUS8, PPP1R15B, GTF2H3, CTPS1, ERAL1, WDHD1, SBNO1, ABHD17A, CDC16, MRPL42, TNS2, MRPL4, SF1, RPL35A, YARS1, MNAT1, DDX19A,
HUS1, WDR75, DNM2, NCAPG2, COPS6, CPSF6, LYRM4, FNTB, NCKAP1, RPN1, EIF2B3, NR2C2AP, RPS16, PNN, HTATSF1, DDN, SF3B2, PLEKHM1, C1orf56, RRP12, G6PC1, SUPT4H1, CENPI, HYPK, EIF5,
COL1A1, MTRF1L, ORC1, KPNA1, COX17, TARS2, RPAP1, PAK1IP1, GALNT6, MRPS35, MINDY1, TAF8, EIF3J, CTU2, DDOST, IARS1, ALG13, MIS12, XRCC3, NUP155, ZNF236, KIN, MRPL33, UROD, NARS2,
POLR1G, BOP1, MIS18A, EIF1, MED20, TRIAP1, NEDD8, TBKBP1, SOD2, PTCD3, TLN1, NDUFB8, ZNF830, RPL10, DND1, RPS3A, HJV, TAF12, UQCRC1, TOMM40, GLE1, MRPL21, POFUT4, CPSF3, DDX10,
ZPR1, MRPS24, CFDP1, UAP1L1, ANXA9, SMC1A, PRMT1, RANBP2, LCN8, CYC1, NOL7, RPLP1, TUBD1, CRCP, MRRF, BAK1, SKIC8, RPS8, MRPS21, RFC5, SMARCD1, BUD23, MAPT, SMARCA5, C19orf25,
CMPK1, RNASEK, LRPPRC, PTBP1, XRCC6, RPA1, CIAO1, NONO, DCTN2, PSMA1, MED15, DARS1, SUPT5H, MRPL47, PIH1D1, RPS19BP1, DIPK1A, LAGE3, MFAP1, PPIL4, CFAP20, PRPF31, DDX52, MRPL34, CLTC,
ATP6V1G1, RAC1, SNRNP27, KIF14, TRMT6, PALM, RERE, PIAS4, GTF2E2, JMJD6, EXOSC8, CCNB1, COQ4, TNPO1, GTF2F2, AGAP2, AIFM1, MRPL14, DDX28, PDPK1, PPP1CB, SPC25, MED6, LETM1, MAT2A,
POLR2E, RCC1, TUBE1, DCAF13, SOD1, SCAF1, INTS13, CENPO, MRPL22, RPS19, PFDN2, WARS1, XAB2, EEF1A1, PDCD5, RPS18, MRPS6, PRORP, NUTF2, RNF113A, KNL1, DYNC1LI1, CDC23, USP5, TIMM29,
WDR46, CANT1, TJP3, NUFIP1, MRPL2, SNAPC2, AP2S1, SAMD4B, MRPS10, GAR1, U2AF2, NIP7, SEPTIN4, MCM10, HNRNPL, DNAJA3, DLST, SUDS3, UQCRC2, KANSL2, GEMIN2, HIGD1B, SARS2, EIF1AD, MEPCE,
STAG2, PPP1R2, MRPS2, SPC24, SEH1L, TBCC, USE1, RIOK1, SINHCAF, ZC3H11A, MPP3, CDK11A, TTC1, RPLP0, USP10, CFAP97, NAT10, HSP90AB1, PRPF19, MEX3A, FAM32A, SNRPF, SRCAP, TPX2, UNC45A,
PKMYT1, HAUS1, RCC1L, PSMD8, CHAF1B, MRPL51, XPOT, ATP6V0D1, UQCRH, NDUFAF8, BRCC3, ADAMTSL4-AS1, MRPL54, WARS2, WDR83, CHMP5, CXXC1, GPKOW, TBX21, GTF2B, A2M, NACC2, CDK2, RTTN, HOXC5,
GZMM, NFS1, UBL5, AASDHPPT, RABGGTA, RBM14, MRPL27, FAM3C, SMS, PDCD2, AVIL, RPP40, DNAJC17, HSD17B10, UQCC2, ELAC2, NPLOC4, NOLC1, SYCE2, RTEL1, SUGT1, POLR3A, NAA15, TELO2, CAMSAP3,
PREB, NUMA1, FAU, ELOF1, CCAR1, ZNF76, ANAPC11, ELP1, FURIN, PCID2, VCP, RPL32, APOLD1, YJU2, CENPT, PARL, HIP1R, COA3, DNAAF10, THOC6, CTBP2, HPD, ARL2, WDR55, RANBP1,
MCRS1, LCN1, NOC3L, CARS2, EXOSC6, ZCCHC9, RPL5, TANGO6, NUDT17, RPIA, KIAA1143, MAD1L1, KLF16, INTS3, GGPS1, BUB1B, HAUS6, XRN1, SEPSECS, NAPA, SCYL1, SNRPB, RPLP2, AHCTF1, PPP6C,
SGTA, MRPL48, NRF1, SEMA6B, MAD2L1BP, MRPL11, RPP38, SCO2, INTS1, LARP1, SPCS3, TBL3, SLU7, RAD1, BEST4, PSMG4, H2AZ1, MARCHF9, TMEM161A, PDCL, NPAT, RPN2, OPA1, GFI1B, CENPA,
PDE4DIP, DOHH, RPP25L, MRPL43, RAD17, LSM5, RRP15, SRP9, ZNF574, HJURP, RHBG, MAPK8IP1, PIP5K1A, ARHGDIA, BORCS8, ATP6V0C, CYP27B1, ELMO2, PPAT, ATP6V1B2, MAPK14, TTC4, TBCD, RNF8, MED8,
COPS8, GCSH, DAZAP1, EZH1, CALR3, UXT, RBM15, UBE2Q1, GCN1, NOTUM, LINC02875, ITGB7, NELFA, NMT1, GARS1, FBRS, TUSC2, RNASEH2A, CELF5, XPO5, ANAPC5, ZBTB45, URB2, INTS4, TMEM259,
LPAR2, SPCS2, BCL2L12, FAM106A, PAXIP1, GSPT1, EFL1, SMCHD1, ORC2, TAF7, MRPL39, EID2B, SNX17, ZW10, DIDO1, ATP6V0A2, MBTD1, IPO11, IQGAP3, RBFA, TRMT112, NUDT4, CDK2AP1, SPACA4, SNU13,
SLC35B2, OTUD4, BABAM1, NUP54, PISD, TEKT4, RBBP6, EIF4B, ATN1, EPS15L1, REV3L, USH1G, POLD2, ANGPTL8, CHST8, CMTR1, MED7, NGRN, PPRC1, YBEY, SUGP2, DPH1, COX6B1, OXSM, GMPS,
CCDC47, LSM12, PPM1D, CLCC1, UBR4, STT3B, SLC22A31, XRN2, B3GNT3, RBM48, MED13, CENPX, TAF3, UPK3BL1, CELSR3, FEN1, DPH5, FAM204A, CDC26, HMBS, LSM10, ZC3HC1, WDR62, BCCIP, TAF11,
PRIM1, TTI1, BPTF, RNF4, GJC1, HDAC3, PHF2, TERF2, UBE2O, YWHAE, NOC2L, SMG5, CSF3, ALG14, DNASE2, PIK3CA, AC007431.1, MSTO1, TOMM70, PLPPR3, PSMD6, PTDSS1, CHMP2A, ACAD9, SHBG,
UTP18, SFPQ, IFI35, NSD1, ABCA2, CHEK1, TMEM242, DDX41, ZNF622, MVB12A, TRMT5, SNRNP40, B4GALNT1, AURKA, PSMG1, GRSF1, ATP6V1F, TRNT1, SNRPE, LAS1L, SETD1A, PYM1, LMTK1, DDX47, ATP5ME,
DCTN3, VCF1, NUBPL, TOP1, RPL7A, PTP4A2, NELFCD, POLR2A, ACVRL1, GEMIN4, RRAS2, OXLD1, U2AF1, SMARCC2, COX11, RNASEH1, ENSA, SLC25A19, CSTF3, SLC38A10, PLCE1, ARPC2, PNKP, SPAG5, NCAPG,
MMS22L, MAPKAPK5, EIF2S3, TSEN2, MRPL18, PNPLA7, NDUFB9, ZC3H10, RC3H1, DIPK1B, GLI1, HSCB, GRWD1, TXN2, TMEM151A, BHLHA15, DONSON, ACTR8, SETD2, STAC3, SRFBP1, IER2, PTCH1, MED11, TM6SF2,
DGCR8, RPE, CASP14, SH3GL1, GTF2H1, RBM42, GEMIN7, LRRC46, SMC2, DHX16, PSMC2, HIKESHI, BRF2, TMEM167A, RP2, SRPRB, PDCD7, DCAF7, ISCA1, GRIN3B, CHMP4B, ANKRD49, ABCC6, GOSR2, GHDC,
SPATA20, BRCA1, ERCC3, SFSWAP, CENPL, SRP68, MAN1B1, SCNM1, MED23, EIF2S2, SDHC, ADAT2, SACK1E, PWP2, RRS1, PAF1, RSPH6A, ABCF1, ABCC3, TAMALIN, PITRM1, FOXM1, TMED2, AATF, NDUFS1,
NAB2, WAPL, TRUB2, PQBP1, NAPG, CPAMD8, NFE2, EPOP, RABL6, AHCY, SRBD1, PIN1, ZMAT5, CCDC62, CCDC71L, EIF2B2, DYRK1A, TOMM20, POLR3E, PERM1, SLC61A1, RPL15, PSMD14, TBC1D30, MRC2,
MRPS14, GPRC5A, GID4, CHMP1A, ARF3, NKAPD1, HCST, ISCU, PFDN1, ARX, PET117, HCAR1, SLC17A7, HSD11B1L, PFDN6, EMC1, SNF8, INHBE, PRKAG1, ADM5, ESPN, TRAF4, LRRC73, MCPH1, OTOP1,
NCF1, SSR2, STT3A, AMIGO2, DPH7, TRRAP, RPL37A, GATC, NDUFAF5, ACTR6, KXD1, SRF, LIN28B, NSMCE2, REXO2, TEAD1, RSAD1, NPL, ZNHIT6, LTV1, EEFSEC, RHOG, MCM4, LAMTOR5, RAD51C,
VIRMA, TUBGCP5, SF3A1, KRI1, COQ2, NACA, PYROXD1, CIAPIN1, ISCA2, PELO, MED16, UIMC1, STAT5A, SDHA, NOTCH2NLA, PSMD13, POLR2G, PGK1, YY1, FDX2, OGDH, PRELID1, PLEKHG6, UPF3A, FCF1,
EPRS1, UTP11, BRD8, SYT11, EXOSC10, SLC25A3, KIF22, NDUFAB1, HAPLN2, NXPH4, MRGBP, NAA40, SP2, FKRP, LAMTOR4, WDR70, BRIX1, AQP5, SDHB, ANKRD52, RBMX, TTYH1, KLHDC3, MIB1, DMPK,
STAC2, MED21, EARS2, TUBB4B, EIF2B4, ATP6V0B, USP1, EIF3H, TEN1, PAQR4, TSLIG3B, C12orf56, SNRPD3, SLITRK5, MAP2K7, LSR, PFDN5, CORO1C, FASN, CHD1, FRS2, CACNB3, NUDCD3, ERCC1, LCN6,
PGGT1B, DNA2, MBD6, TBC1D10B, TRNAU1AP, MUC1, DYRK1B, CDC42, CZIB, LEMD2, GAPDH, STARD7, MRPS28, HARS2, PDSS2, GTF3C3, CTDSP2, ATP6V0A1, NDUFC1, DEXI, MRPS26, CCDC43, LIN54, DDX27, NDUFB10,
PGS1, PTPMT1, GTSE1, SARNP, MZT2B, PAXBP1, WNT1, RPL19, RRP1, CRAMP1, DPH3, B3GAT3, WDR3, MLF2, ATP5F1A, CCDC183, ENTPD2, WDR4, DLGAP5, RPS27, POLR1H, NACC1, MTHFD1, MAP2K2, MAP3K7,
C1D, VPS25, C12orf71, COMMD2, SHLD2, DDX6, NFE2L3, PCF11, BAP1, TOE1, TMX2, RAPGEFL1, RBM10, COQ5, CAPZB, PLA2G12A, AQP2, CCDC86, FAAP100, DTYMK, COX20, ACTR5, GNB1L, MORN3, RNF168,
MED9, SLBP, CYB561, COXFA4L2, ENTPD8, SAP130, TRIM46, DNAJC11, RICTOR, P2RX1, NDUFA2, COL5A1, MYO1H, PRKRIP1, RPS29, EIF5AL1, CD63, COA5, MIOS, RPF1, VMA22, FLYWCH1, GNL3L, GPATCH1, AIRIM,
TAF1A, IPO9, EIF5A, CTDP1, GLS2, ZNF384, ORC3, TAF1C, HNRNPH1, ALG11, SNRNP35, KMT5A, ARF1, INAFM1, TSACC, ZDHHC18, RAB13, DNMT1, DHX29, KDELR1, AKIRIN2, TAF4, UBE2C, ESS2, SEC61B,
COPS4, ACLY, MYBBP1A, ARHGEF25, NAA35, YKT6, TAF10, ANLN, ITGAV, SEMA3G, C9orf78, GTPBP3, PROCA1, MED10, CIT, METTL17, MRPL58, RPUSD3, WNT5B, SYT15, MFN2, RAD51B, AFF4, NUP160, DDX42,
PPIL2, PIGS, COG1, MAU2, CA4, UQCRB, GLIS2, SRPRA, NUMBL, CTNNBIP1, VDAC2, EFNA4, AFDN, MTX1, EXOSC1, TAF5L, TTK, RNPS1, MRPS31, NDUFS5, SIGLEC6, ZWINT, HSP90B1, ARRDC1, AQP6,
SUGP1, PSMG2, IFRD2, HCN3, AMHR2, PSMC4, STAB1, METTL14, HORMAD1, ABHD11, BCOR, RMI1, TKT, CTR9, ARIH1, SLAMF9, PA2G4, PFKM, SLC39A9, MRPL40, NRDE2, DHFR, USP7, SRP19, SLC25A26,
CBLL1, CXorf58, CARD9, ACTG1, RNPC3, SOAT2, NOPCHAP1, RPS6KB1, DNAJA1, KCNK16, PIP4K2C, PHF5A, TADA1, XTBD1, ZC3H8, RHOT2, ZMYND10, SKP1, RPUSD4, PSMD9, SMG6, LMNB1, LYPLA2, MTFMT, DDX20,
MICOS13, POLA1, PET100, PRPF39, CHMP6, SMPD3, HACE1, FDXR, MARS1, SMARCD2, EFTUD2, SSBP4, TMA16, NAF1, APOF, ERCC6L, NDUFS3, MYG1, PI4KA, WBP1, P2RX2, RPL39, EP400P1, PRR12, PLS3,
GON4L, WASF2, PRELID3B, TUBA1C, PPA1, WRAP53, TSLIG3C, CDC40, EXOC4, SRSF7, CCDC137, CENPP, DDX1, FNBP4, ACO2, MGRN1, BZW1, SSR3, BIRC5, RNF208, UBAP2L, KIFBP, KIF2C, PIK3C3, GIPC3,
CAMK2G, HIGD2A, DBP, COPZ1, RBM22, RPL12, LIMS1, NDUFV2, PPP2R3C, POLR3D, KIFC1, XRCC5, DPH2, PLEKHO1, ATF7, DHX38, MAK16, INPP5E, SLC38A2, NUBP2, HUWE1, MZF1, BICDL2, MMP25, EXTL1,
NASP, CFAP126, CAMSAP1, MSL3, RIN1, DAXX, HPN, PDZK1, SCD, DICER1, FAM149B1, RHOF, CBLL2, TUBGCP2, LUZP4, TIMM23, NRDC, CCDC144A, POLR1E, COPS3, NUDT19, KISS1R, SUSD3, CWF19L2, CERS4,
LIN9, TSSK6, MRPL50, GGN, ATP5PB, PWP1, PEX39, OS9, SGF29, RPL9, FAM89B, ECHS1, GART, ARHGEF17, TPSG1, QSOX2, PARD3, SHE, ITGB1, CEP57, GPATCH8, PHC1, ZNF213, RIF1, GPR137C,
DMRTB1, OSBP, ZZZ3, MIMS1, NME6, CLIC3, SMC5, MYO10, FFAR1, PSTK, NMD3, ADCY6, SOX18, MRPS22, SEC13, RHBDF1, NOL12, CRKL, CARS1, NELFE, GPR162, XYLT2, COX15, EXOC3, RBMX2,
RANBP9, POLR2F, UBE2S, C8G, MRPS18A, HOXC11, YAE1, COG8, EBNA1BP2, TCOF1, PIERCE1, TAF9B, WASHC2A, DPF2, PPP2R2A, BRI3, ROM1, RPL41, CCDC88B, PZP, YPEL5, TARS1, LTB4R2, STX18, POLR1D,
ZNF205, SIRT7, MCMBP, MRPS30, INTS5, DBF4, DLD, TTC24, PPP1R35, SGMS1, MCAT, PPP6R1, MRPL3, SOX10, SPRTN, NIPBL, KCMF1, FAM120A, ANAPC2, MRPL9, OXCT2, PDE12, ZFR, S100A11, DRG1,
CATSPERZ, ZBTB35, INCENP, NSRP1, PFAS, ATP5PD, TSLIG1, PPP1R1A, PCNP, TMEM210, ZKSCAN5, EGFL7, PARD6B, ZBTB2, BUB1, BRIP1, NUDT21, SMG1, ASF1B, DCST2, EXT1, C2CD4D, VPS13D, NUP37, POLA2,
ZCRB1, LIMA1, MON1A, PCM1, NUCLEOLIN, PDS5A, TIMMDC1, VAC14, MMS19, EWSR1, RPRD1A, QRICH1, MSX2, TSEN34, MSRB1, HSF1, SLC34A3, VPS52, VBP1, HDAC5, HOXC10, DNAJC22, HAGH, MAPK8IP3, CNOT2,
ALG8, ANTXRL, NOP53, NEK1, RPS4X, COL8A2, MZT1, ATR, PHPT1, YAP1, TP53BP2, STIL, ZNF777, MEIOB, PKN2, TLCD1, FAAP20, MRM3, PPWD1, PYCR2, STAT6, TFDP1, FKBP8, HECTD1, FBXL12,
U2SURP, RMND1, MCM5, GTPBP4, MAP3K11, FAM220A, COQ10A, SART1, FXYD6, NFATC2IP, STUB1, NIT1, WDR48, DENND10, USP39, RFWD3, RAP1B, NT5C1A, NFU1, NPDC1, PRRC2A, SCFD1, NRL, NUBP1, DNAJB12,
MYMK, RXRA, KRTCAP2, LARP4, TFB1M, MSMB, DXO, TNPO3, TXNL4B, COMMD3, INO80, POLQ, MAD2L1, SP1, GTF2H4, TMEM160, FBF1, PLEKHD1, AP1G2, MRPS7, BAZ1B, RSRC2, RFC4, IGF2BP1, PRSS27,
SPSB3, TRAF7, PSMB6, PMEL, TMEM79, PIGM, C12orf57, OBP2A, ATP6AP2, DVL1, C19orf53, KHDC4, SERBP1, MTIF2, TMEM258, GALK1, INO80B, SNIP1, PRF1, ALX3, SPATA31J1, SUPT20H, PCYT1B, NDUFB11, TXN,
MBD3, VOPP1, GID8, DDX18, CRNKL1, INTS2, OPRD1, NSMF, HNRNPA0, HDAC1, LRRC41, NCLN, RGS11, SLC39A5, TMEM203, S100A14, FKBP6, AK2, C10orf71, GJA8, MCTP1, KCNA6, PTGDR, CSNK1G2, POLR2J2,
TIPRL, EXOC5, FAIM2, HS6ST1, HARS1, SURF2, TNFRSF1A, DYNLT1, HEBP1, HSPA8, SUMO2, SIPA1, PPP2CA, GFM2, UTP14A, NABP2

Screen: Cell-essential genes in a KEAP1 KO mutant background in HEK293-A, Mutation: KEAP1 (ETG9817) KO
Authors screened for genes essential in a KEAP1 knock-out HEK293A cell line
Cells: HEK293-A (Embryonic Kidney Cell Line)
Setup: Timecourse, 21 Days, Mutation: KEAP1 (ETG9817) KO
Phenotype: cell proliferation
